# Mctrl groups mcf difference vs, PMC5931999 (Table1)

Organism: Homo sapiens
Source: Enrichr library Table Mining of CRISPR Studies
Set type: hits from tables of published CRISPR screens

Genes (9):
- FLNA (filamin A)
- GSTM3 (glutathione S-transferase mu 3)
- TPM1 (tropomyosin 1)
- UGDH (UDP-glucose 6-dehydrogenase)
- FLNB (filamin B)
- PDXK (pyridoxal kinase)
- AGR2 (anterior gradient 2, protein disulphide isomerase family member)
- SPTAN1 (spectrin alpha, non-erythrocytic 1)
- SLC3A2 (solute carrier family 3 member 2)

Study: PMC5931999
